Gene set: thalidomide-2258
Species: Homo sapiens
Database: Harmonizome dataset CMAP Signatures of Differentially Expressed Genes for Small Molecules
Set type: small molecule perturbation
Association: gene-small molecule associations by differential expression of gene following small molecule perturbation
Measurement: gene expression by microarray

Increased expression (99):
DRD2, TFAP2B, PPP2R2B, MEGF6, ACP3, PI4K2A, SLC1A2, LAIR2, PTCRA, GJA4, SIM2, COL4A1, OR1D2, LILRB3, TP53I11, PAIP2B, SLC17A7, SRGN, NPIPB3, SYCE1L, CLPS, MMP13, TNFRSF13B, SPIB, GKN1,
CD74, DDX3X, ABCA2, CD4, EIF4G2, NR3C1, GABRD, RASA3, SLC22A7, CAPN6, AMACR, EDA, TBX2, ARHGEF17, KCNMB2, MAS1, SFTPA2, SERHL2, RXRB, CLCN7, CNTLN, NFKBIB, HDAC11, CEACAM21, BST2,
WDR55, TRPC1, CPS1, ZZEF1, NDN, HEMK1, PRKAR1B, FPR1, BLVRA, EXPH5, ZEB1, SYT13, SULT4A1, FGF4, CTSF, RERE, FUT6, MYCN, KLHL25, SYDE1, CSF1R, TEF, NR5A2, C11orf16, IFT54,
TRIM3, MAP4, SMC4, ITGB3, IDI2-AS1, CLTA, TNFRSF25, RPL35A, BMP10, NCF4, ABCG4, ELF5, RHOH, SLC10A1, OGA, PQBP1, NPTXR, GPLD1, DMBT1, LRP1B, COL3A1, TNS1, EGFR, LTB4R

Decreased expression (99):
ABL2, AHDC1, AKR1B1, B4GALT2, BLM, BMP4, CAMK1, CCDC121, CENPO, CLSPN, CNTN1, CPPED1, DCAF13, DCP1A, DDX31, DNMT3A, ENTREP1, EPPK1, ERCC4, F2R, FAM204A, FOLR1, GMEB1, GNA14, GNG13,
GTPBP2, GUSBP3, HOXC10, IFNAR1, IL12RB1, IL17RA, IPO8, IRF2BP1, KDM8, KIF3A, LAMP3, MACF1, MAST3, MEFV, MINDY3, MRPL52, MTNAP1, N4BP3, NDRG4, NIPAL2, OLFML2A, OR2F1, OR7E156P, PAQR6, PARD6B,
PCDHA6, PGBD5, PLCG2, PLD3, PLEKHB1, POMT2, POP5, PRDM16, PTPRU, RAB11FIP5, RAB3A, RAB3IL1, RELB, SCAI, SH3BGR, SKI, SLC16A6, SLC16A7, SLC3A1, SLC47A1, SMG1, SOX12, SPANXC, SPIN1, SPRY2,
STX1A, SUZ12P1, TBC1D17, TBKBP1, TGFBRAP1, TMEM121, TMEM184C, TMPRSS4, TRDMT1, TRPC4AP, TRPV1, TTLL1, UNC119, USB1, VASH2, VEGFC, VPS50, ZBTB44, ZDHHC14, ZNF134, ZNF668, ZNF76, ZNF768, ZNF862
